Set: proxyphylline
Species: Homo sapiens
Database: Harmonizome dataset LINCS L1000 CMAP Chemical Perturbation Consensus Signatures
Set type: small molecule perturbation
Association: gene-small molecule associations by differential expression of gene following small molecule perturbation
Measurement: gene expression by L1000 assay

Increased expression (240):
RAP1B CORIN HOXD9 ERVMER34-1 RRP15 AFG2B C5orf22 RLN1 ATXN7L1 STEEP1 CPA2 NBL1 HBQ1 NPHS1 PAK1IP1 RAMP2 CDK17 TNFAIP6 PARPBP TIPIN USP46 ACP3 DDN TBC1D30 PSMC3IP
LCN1 PRKAA1 GRIK4 PSME2 S1PR5 IL1B ALDH1A2 MAD2L1BP EPHX3 TRAPPC8 CENPQ NELL1 MAGEC2 PCDHB13 GALR2 GREB1 KLF10 NPY5R TREX2 CDH9 CHRNA10 EGR4 PRELP CSF3 MMP17
SLC12A1 KCNMB2 PRPS1L1 PANK2 HOXC13 TUBB2B RLN2 GRK1 FXYD7 MCMBP OPRD1 MCF2 TRAPPC4 GNLY MPIG6B TOP3A SLC67A2 PALM BLVRA TMEM127 CRY1 FSCN2 GSC2 RASL11B ZNF143
TAF11 SNCA MRPS31 NDUFS6 CXCR2 FERRY3 FRG1 DDX4 DTYMK KLRF1 SOHLH2 ZNF35 XPO4 GRAP GZMH SNRK CHST12 PPBP MC3R CHML SPOCK1 CLDN16 IFT54 DACH1 DDX10
FOXJ3 FAM111A GZMA EIF4E PRKCG SPON2 CASKIN2 AAGAB FAM186A PXDC1 DNAH17 LY6G6C PRKCZ SHISAL1 NUP107 IL4 OGN HSD11B1 ZNF8 CHAD ATP5F1E OTOR NSG1 PCDHB6 PDIA2
VSX1 ADGRB1 NCK2 PPP2R3C ACTL7A FNDC8 DRD4 BYSL MUL1 KANK3 DPEP3 XPNPEP1 BCAT2 ITGA2B BMP5 ACTR5 PRF1 MATN3 DYNC1LI1 COQ2 AVPI1 R3HCC1L TWNK NAALAD2 ACOT9
HUS1 LILRA3 ARR3 MXRA7 FNTA C12orf43 PLEKHG3 NMRK2 ADGB RMDN3 OSBPL2 ZSCAN16 TSKS CMC2 NDUFAF4 CSTF1 RBM48 C3orf52 GPR4 SEMA3D PRSS50 RAB9BP1 NOVA2 BCL2L1 SOX18
SHH STAG1 DGCR5 KLK3 AKT1 PCDHB8 OMD HSPBAP1 IL18R1 BRAP CLBA1 MYL3 PPY TMEM62 DNAJB12 ZMPSTE24 SPAM1 RAB11FIP5 DEGS1 CTSW UBE2N MAPKBP1 ADAMTS8 PPM1B ZNF586
RNF126P1 ITPKA H2BC12 CCDC59 TNN ZNF629 AMD1 HBBP1 GP9 IRGC KIF2A OXCT2 SLITRK5 ZNF711 GOLT1B EXOSC9 EYA4 SYNGR4 GNGT1 CEP63 FER FGF13 QTRT2 TMEM222 TGM1
PCDHA6 KRT4 HAUS7 QKI TMBIM4 TACO1 IFI35 TMEM33 NMUR1 MAPK4 FCGR3B C1QTNF3 CCDC40 ROBO4 KCNB2

Decreased expression (216):
STEAP3, DNMT1, KTN1, HABP2, DPP3, CPT1A, PPFIBP2, CIITA, TYK2, LRP5, SQSTM1, SENP6, HUWE1, LRRC31, GCLM, FCGBP, RBM4B, NUPR1, SCUBE3, AHCYL1, SOCS1, SLC20A2, OXSR1, CWC25, GSTM4,
ZNF507, PPFIA1, GBE1, SIPA1L1, PRSS12, ZNF274, CDC50A, ANKRD49, HIPK2, ARAP1, DDB1, LINC01963, C1RL, CBLN1, SLC23A2, OR7A5, RBM15B, PHKA1, OTUB1, MYOC, TBC1D8B, FAM193B, BAALC, DEPTOR, KATNIP,
TBCB, ACVR2B, NQO1, KDM3B, KLHL3, ATP2B2, PTPN7, CD1A, PLAAT4, ABCA1, SF3B2, FCHSD2, GPHN, WHR1, GGA2, ALDH1L1, GPSM3, PRPF8, COPB2, VPS13D, FADD, AMPD3, TXNRD1, KIDINS220, CNTNAP1,
PLA2G4C, ADCY7, ZNF281, MED1, LTF, CYP1A2, FNDC3B, PABPC1, ITGA2, TRIM66, PBX3, TLR5, NAV2, NBPF10, HAUS5, EP400, ARMCX2, HADHB, ITPR1, TESMIN, MAP1B, TP63, MAPK8, CAPG, DIRAS3,
CBX5, METTL25B, ENTREP1, DOP1B, DENND1B, CSF1, UBXN4, APBB3, TRAK1, C2CD3, RAB27A, CHD4, WSB1, RGN, PPME1, CD82, AK4, ZNF195, ANKRD13C-DT, RHOBTB3, NEAT1, AKR1B10, DDR2, MAS1, PON3,
XPC, LINC01278, NF1, NIPAL2, PAMR1, METTL3, HLA-DQB2, GJA1, DAPK2, YBX3, TRMT112, RPS11, MBD4, PCF11, FUZ, SYPL1, PRPSAP1, C5, HDAC6, CP, CSTB, PTCD2, S100A7, SYT2, INPPL1,
ZNF862, ANO1, ZNF85, BBS1, COPB1, SLC2A10, ZNF93, SLC16A2, NTRK2, CPEB1, ADORA3, CDH11, IKZF2, ALDH2, PMPCA, NNT, TMEM248, USP47, DLG5, ZNF573, IL19, DIP2C, ARHGEF10L, CES3, FAM163A,
CDK2AP2, GAS6, HLA-DMB, CACNB2, OR52A1, GH2, NUMA1, SLC35E2B, ASH1L, MSN, DRC4, COL6A1, EDEM3, LIMD1, GABRB1, LMAN1, LRRC37A4P, TMEM260, TAF1, PARD3, MAN1C1, SHFL, RUSF1, TMCO6, SLC10A1,
CAPN1, HMGA1, SERPINH1, SLC39A6, COPA, GPRIN2, TMEM147-AS1, NXPE4, VCP, IKBKE, GATM, TP53BP2, AHCYL2, IPO7, ACP6, DEPP1
